Organism: Homo sapiens
Source: Harmonizome dataset NIBR DRUG-seq U2OS MoA Box Gene Expression Profiles
Set type: drug perturbation
Association: gene-drug perturbation associations by differential expression of gene following drug perturbation
Measurement: gene expression by RNA-seq

Increased expression (1):
- PHPT1 (phosphohistidine phosphatase 1)

Gene set: AF-20-MK39_1uM
Dose=1uM, Gabapentin, Calcium Channels (Voltage-Gated) alpha2/delta-2 Subunit Ligands;Calcium Channels (Voltage-Gated) alpha2/delta-1 Subunit Ligands targeting CACNA1D, CACNA2D1, CACNA2D2, CACNA2D3 (Novartis, 3446)
Link: https://pubchem.ncbi.nlm.nih.gov/compound/3446
